Finasteride-800 mg/kg in Corn Oil-Rat-Liver-1d
Rattus norvegicus, Enrichr library DrugMatrix

Set type: genes differentially expressed in rat or human cells and tissues after a compound
Resource: https://ntp.niehs.nih.gov/drugmatrix/

Up-regulated or higher (286):
Abcb6, Abhd14b, Acaa1b, Acaa2, Acadvl, Acox1, Acsl4, Acsm2, Acy1, Adh1c, Adi1, Adora1, Adra2b, Akr1a1, Akr1d1, Akr7a3, Alas1, Ap2m1, Apoa2, ARD1, Arf5, Arg1, Asic3, Atad3a, Tat,
Atp5f1d, Atp5mc2, Atp5mc3, Atp5pb, Banf1, Bkgd, Bsg, Bzw1, C18h18orf32, C5h1orf210, C9, Calm3, Canx, Capn9, Cavin3, Ccng1, Cd14, Cela1, Ces1c, CES5, Cisd1, Clec4f, Clu, Cmbl, Comt,
Cope, Cops9, Cox14, Cox19, Cpt1a, Cpt2, Crat, Creg1, Cxhxorf38, Cyb5a, Cyp3a18, Cyp3a23-3a1, Dao, Dctpp1, Dcxr, Ddc, Dhrs1, Dnajc15, Dohh, Dpys, Dusp7, Eef2, Ehhadh, Eif2s1, Eif3g,
Emc10, Ephx1, Ephx2, Erp29, Etf1, Exosc4, Fam98a, Fkbp1a, Ftcd, G0s2, Gadd45a, Gadd45gip1, Gar1, Gars1, Gda, Ghdc, Gjb1, Glyatl2, Grpel1, Gsta2, Gstm1, Gsta3, Gstp1, Gstt3, Guk1, Haao,
Hadh, Herpud1, Hikeshi, Hmgcr, Hpn, HSD3B, Hspa8, Hspb8, Hspe1, Iars1, Ibsp, Ing4, Insig2, Ipo7, Katnbl1, Kcna2, Kgd4, Lage3, Ldha, LOC685548, Macrod1, Mat1a, Mbd3, Mbl1, Mcrip2,
Mgat1, Mgat3, Mgmt, Micos10, Mif, Mlycd, Mpnd, Mpst, Mrfap1, Mrpl15, Mrpl17, Mrpl28, Mrps12, Mrps16, Mrps24, Mrps5, Naxe, Ncln, Ndufa5, Ndufaf8, Ndufb11, Ndufb8, Ndufs7, Nedd8, Nipsnap1,
Nme1, Npm1, Nptxr, Nqo1, Nr2f6, Nsun2, Nudt7, Odc1, Orm1, Pabir1, Pemt, Pfdn1, Pgam1, Pgap6, Pgls, Pgrmc1, Phb2, Phlda3, Pmvk, Pnpla2, Polr2g, Polr2i, Pon1, Ppa1, Ppif,
Ppp2r1b, Prdx1, Proc, Prps1, Psma1, Psma6, Psmb10, Psmb2, Psmb3, Psmb7, Psmc1, Psmc4, Psmc5, Psmd11, Psmd13, Psmd2, Psmd3, Psmd4, Psme1, Psmg1, Ptgr1, Ptpn7, Pum3, Pxmp4, Rack1,
Rai14, Ran, Retsat, Rex1bd, Rexo2, RGD1561181, RGD1563521, RGD1564906, Rheb, Rnf10, Rpl23, Rpl29, Rps10, Rps15, Rps19, Rps3a, Rps6, Rrp7a, Samm50, Sars1, Sc5d, Sccpdh, Sdf2l1, Sec11a, Selenbp1,
Selenow, Shmt2, Slc22a18, Slc22a7, Slc25a20, Slc25a25, Slc25a33, Slc27a2, Slc38a2, Slc39a4, Slc3a2, Slc48a1, Snx3, Spon2, Srm, Srsf5, Ssna1, Stbd1, Stmp1, Sult1b1, Sult1e1, Swi5, Tacr1, Tcea3, Tcp1,
Thap3, Timcc, Timm13, Timm17a, Timm8a1, Tln2, Tmem126a, Tmem14c, Tmem205, Tmem97, Tmpo, Tmt1a, Tnfsf12, Tprg1l, Trappc6a, Trim28, Tsku, Tuba1b, Tubb4b, Tubb5, Txn1, Ubl4a, Ubqln1, Ubqln4, Ugdh,
UGT1A6, Ung, Urah, Usp5, Vps29, Vps51, Wbp2, Wdr12, Xylb, Zeb1

Down-regulated or lower (314):
Dio1, Irf2bpl, Serpina11, Tmem150a, Atp5mc1, Zfp36l1, Hp, C3, Slc10a1, Esd, Pccb, Atp5f1a, Churc1, Calm2, Serping1, Rbbp7, Upb1, Acly, Fabp7, Ppie, Apoa5, Fbxo9, C10h5orf15, Dstn, Fcna,
Srd5a1, Dnajc3, LOC120102456, G6pc1, Rsl1d1, Tsc22d1, Sdhd, Glod5, Ostf1, Ldhal1, Timm10, Zfand6, Kank1, Dpyd, Prdx4, Chpt1, Ubl3, Rps8, Gabarap, Rbp1, Myh9, Sdcbp, Akr1c14, Echdc1, Aadat,
RGD1565889, Hrg, Pck1, Kmo, Papolb, Rpl12, Tm9sf2, Uqcrc2, Fah, Tollip, Nudt4, Plpp3, Hnrnpk, Rcl1, C1qb, Sypl1, Pfkfb1, Lman1, Fam120a, Tmem176a, Fabp1, Hnrnpm, Cycs, Sert1, Gc,
Cfi, Ugp2, C1s, Sparc, Vtn, Abat, Ltap1, Grhpr, Stac3, C1galt1c1, Psme2, Prodh2, Adtrp, Popdc2, Itih4, Cyp2c6, Nfib, Ebpl, Inhbe, Pklr, Stt3b, Apoa1, Rpl32, Snw1, Mpc1,
Itih3, Apcs, Serpina3m, Rnf128, Nlgn2, Serpind1, Sephs2, Rnase4, Tmem183a, Aldh6a1, Tmed7, Chmp5, RGD1565157, Cyp4f6, Crem, Acss2, Nme2, Rpl39, Irak1, Otc, Fgb, Slc16a1, Serpina3c, Fmo3, Prph,
Mxd4, Cox5a, Crot, Prkd3, Ei24, Serpina3n, Fads2, Hmga2, Trappc13, Cyp2c11, Rps17, Rnaset2, Lcat, Ppp1r3c, Msmo1, Mcee, Nfe2l2, Smim14, Aldh3a2, Azgp1, Mgat4b, Tmed9, Osgin1, Sdf4, Pon2,
Vkorc1, Tgoln2, Adora3, Sqor, Dgat2, Manf, Ahcy, Vdac3, Usp47, Cdo1, Nipsnap3a, Clp1, Ip6k1, Cth, Son, Pecr, Decr1, Slco2b1, Gckr, Apoc1, Hmgn1, Gnpnat1, Serp1, Gnmt, Cdc50a,
Ctsc, Pah, Carhsp1, Aadac, Atp5f1c, Rad23b, Ndufb5, C2, Gne, Auh, Bckdhb, Pgk1, Slc19a2, Rida, Vegfa, Cpb2, Rps11, Tmed2, Fads1, Tbca, Cyp2c22, Fetub, Pcbp1, Sdc2, Hspa5,
Arl6ip5, Wbp1l, Asgr2, Csrp1, Egfr, Lipc, Spcs3, Tsen34, Bcap31, Sult2a1, Cdh1, Acadl, Prelid1, Asgr1, Pnp, Ebp, Tpt1, Ndufa3, Oaf, F10, Cbs, St3gal6, Eci3, Dab2ip, Mdh2,
Pdia5, Plg, Os9, Klkb1, Baat, Amacr, Clpx, Lamp2, Ccl6, Nsdhl, Fasn, Mrpl41, Rps20, Pex13, Lhpp, Rab5if, Rarres2, Slc37a4, Rpl6, Glul, Cd74, Selenop, Cxcl12, Urod, RT1-Da,
Psma5, Pigr, Atp5po, Avpr1a, Pfdn5, Cp, Gamt, Rrbp1, Nlrp6, Kdelr2, Cyp1a2, Nit2, Hao2, Hsbp1, Rpsa, Abhd2, Mrpl32, Aox1, Dhtkd1, Hibadh, Ndfip1, Dync1i2, Serpina10, Rnf130, Tars1,
Apoe, Vmp1, Cept1, Kynu, Pxmp2, Atp5mf, HIAT1, Spp2, Pcca, Secisbp2l, Cxxc5, Tmbim6, Pgrmc2, Tm9sf1, Alcam, Cox7b, Pacc1, Etfb, Gdi2, Fyttd1, Selenof, Cyp2e1, Mgst1, C4bpb, Nrep,
Rbm39, Nt5e, Uqcrh, C4bpa, Fbp1, LOC120101643, Gbe1, Ang, Arf4, Copz1, Sult1a1, Ninj1, Lamtor2, Tm4sf4
